ZNF101
Homo sapiens, CM4AI KOLF21J CRISPRi Gene Perturbation Atlas, Harmonizome

Up-regulated genes (232):
ACADL ADGRE3 ADRA1B AKAP1 AKR7L AMBN ANGPTL5 ANKRD55 AP3S2 ARG1 ARHGEF15 ARL5C ASAH2 ASIC4 ASPDH ATP6AP2 B3GALT5 BBOF1 BPIFA2 BSX BTBD18 BTNL9 C10orf105 C17orf113 C18orf63
C20orf173 C22orf31 C3orf49 C8orf74 CALHM5 CCDC146 CCDC170 CCDC177 CCDC83 CCDC87 CCDC92B CCNL2 CCNQ CCZ1 CD27 CD6 CDH19 CELA1 CEP295NL CERKL CFAP157 CFAP43 CHRAC1 CHRNA6 CHRND
CHST5 CIMAP1B CLCNKB CLDN14 CLNK CMTM2 CMTM5 CNN2 COPZ1 COPZ2 CWC22 CXCL17 CXCL2 CYP4X1 DHRS9 DKK2 DNAAF6 DRP2 DSG1 EDAR EPPIN ETNK1 FABP12 FAIM2 FAM81B
FKBP1C FOLR1 FXR1 GABRD GALNT15 GAPVD1 GBP4 GFRA3 GLOD4 GLUD2 GNRHR GPR21 GPR55 GPRASP1 GPSM3 GRAPL HAND2 HBA1 HEATR9 HGD HORMAD1 HRCT1 HRK HSPA1L HTR7
HTRA4 HYPK INSR IQCJ ISLR2 ISX ITIH2 IZUMO1 KANK1 KAZALD1 KCNK3 KCNN4 KLHL35 KLHL41 KLHL6 KNG1 LCAT LCT LDLRAD3 LETM1 LMOD3 LOC124905976 LRRD1 LRRK2 LST1
LTK LY6S MAGEB17 MAGEC3 MAJIN MAP3K4 MAPKAPK2 MCU MRPS27 MS4A3 MSANTD5 MTHFD1 MUSK NAPB NOG NPSR1 NR1I3 NTM NTRK1 NUTM2G OR10A2 OR10A6 OR9H1 OSR1 PAK2
PANO1 PAX5 PAX7 PCDHB16 PCDHB4 PCDHGA12 PCDHGA2 PDE4B PIGR PIK3R6 PITX2 PNMA5 POLR1B POU5F2 PPP1R3A PRB2 PRKD1 PRR23C PSORS1C1 PTGER1 PTPN22 PTPN7 PXT1 R3HDML RAD54B
RASA4 RASSF8 RD3 RGSL1 RNF227 RNPC3 RTL9 S100Z SCGB1A1 SCN2B SERBP1 SERTM2 SGCA SGCG SHOX2 SIRPB2 SLC11A1 SLC17A6 SLC26A9 SLC35G6 SLC46A3 SLC48A1 SLC7A8 SLFN14 SLX1A
SMIM22 SMU1 SNTN SPAG6 SPMIP7 SPON1 ST18 STEAP2 STKLD1 SULT1A2 TACSTD2 TAS2R42 TBC1D21 TBX5 TEX12 TGS1 THTPA TMC3 TMEM132D TMEM191B TPM1 TTLL8 TTPA TYR UBA7
VSIR VWA7 WARS1 WDFY4 ZBTB32 ZNF662 ZP2
